Gene set: CPC006 TYKNU 6H-curcumin-48.0
Species: Homo sapiens
Database: Enrichr library LINCS L1000 Chem Pert
Set type: genes differentially expressed after treatment with a drug or compound
Resource: https://clue.io/

Up-regulated or higher (89):
AAK1, ACOX1, ADRA1A, AFF1, AKAP17A, APEH, APOOL, ARFGAP1, ARHGAP11A, ATOSB, ATP2B3, ATXN2L, C5, CALM1, CAT, CD44, CDC14A, CMAS, CXCR4, DICER1, DMAC2, DNAJC6, DNTTIP2, DTNA, EDA,
EI24, EIF4B, EPS8, FAM234B, FRS3, GAR1, GFAP, GNAI3, GUF1, HAVCR1, HSP90B1, HSPH1, HUNK, HUS1, IGHM, IL16, ITGA2, ITGA2B, ITGA5, ITGB3, ITGB5, KIF18B, KLHL35, KRT12, LAMP1,
MAP2K2, MDH1, MEIS3P1, MELK, MLF1, MRPL24, MTMR7, NBR1, NCR3, NEU2, NOX4, NPAS1, NPBWR2, NPTN, NR2E3, NR2F6, NR3C1, NREP, NUCB1, ODF2, P2RX5, PHGDH, PMP22, PMPCA, PSORS1C2,
PTGES, PTK2B, PVALB, PVR, RARB, RASGRP2, SHTN1, SMIM8, SRCAP, ST3GAL6, TGM2, UTP14A, ZNF586, ZWILCH

Down-regulated or lower (68):
ABLIM1, ACAP1, ADH7, AHCYL2, AMDHD2, ANKRD10, APOC4, APOD, ARHGAP25, ARID3B, ASCC3, ASGR2, ASH1L, ATF6, ATP2A3, ATXN10, ATXN3L, ATXN7L1, BCR, BRCA2, CA4, CACTIN, CASP3, CBX8, CCND3,
CD6, CEP83, CNTLN, COG4, COL11A1, COQ8B, CREBBP, CSTB, CTRL, CXCL2, CYLD, DDX3X, DLG3, EED, EGFR, FUBP1, GABRR2, GATA3, GJB1, GYS1, HDAC6, HEG1, HROB, INPP1, JMJD6,
JPT2, KLHL21, MAPKAPK2, MTERF3, NALF2, NUS1P3, OXA1L, PFKL, PPAT, RAB27A, RECK, SLC25A14, SMNDC1, SPAG7, STAT5B, ZNF821, ZNF862, ZNF91
